Set: GSE114192 Healthy-vs-Diabetes Hs Blood
Species: Homo sapiens
Database: Enrichr library Diabetes Perturbations GEO 2022
Study: GSE114192
Set type: genes differentially expressed in disease samples or models against controls
Resource: https://appyters.maayanlab.cloud/#/Gene_Expression_T2D_Signatures

Up-regulated or higher (179):
ABCA1 ABCG1 ADAMTS14 ADAMTSL2 AGBL4 AHRR AKAP12 ALDH1A2 ALOX15B AMER3 ANGPT1 ANGPT4 ANXA8 AOC1 APOBEC3B ARHGAP20 ARHGEF17 B3GAT1 BCAT1 BICC1 BIVM-ERCC5 C4BPA CA8 CACHD1 CACNG2
CAPN11 CBLN2 CCL3 CCNJL CDH2 CDHR1 CHI3L1 CHRM2 CHRNG CLDN10 CLEC4F CNR1 CPA3 CPEB3 CTTNBP2 CYP11A1 DAAM2 DAB2IP DDX3Y DEPDC7 DGKK DNAJC25-GNG10 DOCK1 DOCK4 DRICH1
DSC2 DTHD1 EDAR ENPP3 ENTPD2 EPHA2 EPPK1 ERRFI1 FAT4 FBXL13 FOLR3 FPR3 FUT9 GABRR2 GALNT14 GATA2 GCKR GFRA2 GOLGA8Q GPR15 GRAMD1C HBEGF HDC HECW2 HOXA10
HOXA9 HOXC5 HSFX1 IGSF10 IL1RAP INHBB IRS2 ITGB4 KAZN KCNA5 KCNH7 KCNS1 KIAA0319 KIR2DL2 KIR2DS2 KIR3DL2 KISS1R KIT KLRC4 KRT2 KRT5 KRT72 KRT73 L1CAM LDHC
LGSN LIPN LRRN1 LRRN3 MAK MGAM MGAM2 MS4A2 MSX1 MUC21 MYBPH NBPF20 NEFH NHS NLRP6 NME8 NOTCH3 NPIPB6 NRCAM NSUN7 NUAK1 OTX1 PCDHGA5 PDGFRB PGA3
PHF24 PLS3 PPP1R27 PRSS3 PSD2 PSG2 PTGER3 PXDN RAB26 RANBP17 RASD1 RASGRF1 RGPD2 RIMBP3 RIPK4 RNF103-CHMP3 RPL36A-HNRNPH2 SASH1 SCRT2 SDC2 SFRP1 SH3RF1 SIPA1L2 SLC25A18 SNAI1
SNCAIP SORCS3 SPATA32 STAR SYCP2L SYN2 SYT5 TANC1 TBC1D3 TBC1D3C TBC1D3D TBC1D3E TEK TGM3 THBD TIFAB TLR9 TM4SF19 TMEM252 TP53INP2 TRIM9 TSPEAR TVP23C-CDRT4 VSTM4 WNK2
ZFP57 ZNF20 ZNF608 ZNF625
